# Ro-3306

Organism: Homo sapiens
Source: Harmonizome dataset DeepCoverMOA Drug Mechanisms of Action
Set type: drug perturbation
Association: gene-small molecule associations by differential expression of gene following small molecule perturbation
Measurement: protein expression by mass spectrometry

High expression (100):
- CLK1 (CDC like kinase 1)
- CLK4 (CDC like kinase 4)
- TP53 (tumor protein p53)
- CHAC1 (ChaC glutathione specific gamma-glutamylcyclotransferase 1)
- MDM2 (MDM2 proto-oncogene)
- CDKN1A (cyclin dependent kinase inhibitor 1A)
- CDCA3 (cell division cycle associated 3)
- CLK3 (CDC like kinase 3)
- CLK2 (CDC like kinase 2)
- KIF20A (kinesin family member 20A)
- NGFR (nerve growth factor receptor)
- POF1B (POF1B actin binding protein)
- CKAP2 (cytoskeleton associated protein 2)
- NUSAP1 (nucleolar and spindle associated protein 1)
- PDCD4 (programmed cell death 4)
- TROAP (trophinin associated protein)
- GDF15 (growth differentiation factor 15)
- AZGP1 (alpha-2-glycoprotein 1, zinc-binding)
- SMTN (smoothelin)
- ORC1 (origin recognition complex subunit 1)
- TOP2A (DNA topoisomerase II alpha)
- CCND1 (cyclin D1)
- HMMR (hyaluronan mediated motility receptor)
- ATF3 (activating transcription factor 3)
- NAA80 (N-alpha-acetyltransferase 80, NatH catalytic subunit)
- CKAP2L (cytoskeleton associated protein 2L)
- KIF2C (kinesin family member 2C)
- TACC3 (transforming acidic coiled-coil containing protein 3)
- INCENP (inner centromere protein)
- CENPF (centromere protein F)
- CCNB1 (cyclin B1)
- ALAS1 (5'-aminolevulinate synthase 1)
- HJURP (Holliday junction recognition protein)
- GREB1 (growth regulating estrogen receptor binding 1)
- MKNK2 (MAPK interacting serine/threonine kinase 2)
- SACK1D (scaffolding CK1 anchoring protein D)
- BUB1B (BUB1 mitotic checkpoint serine/threonine kinase B)
- GTSE1 (G2 and S-phase expressed 1)
- ICAM5 (intercellular adhesion molecule 5)
- UPP1 (uridine phosphorylase 1)
- AURKB (aurora kinase B)
- KIF11 (kinesin family member 11)
- AURKA (aurora kinase A)
- F5 (coagulation factor V)
- TP53I3 (tumor protein p53 inducible protein 3)
- SERPINE1 (serpin family E member 1)
- HBA1 (hemoglobin subunit alpha 1)
- PLIN2 (perilipin 2)
- SGO1 (shugoshin 1)
- HINFP (histone H4 transcription factor)
- SPDL1 (spindle apparatus coiled-coil protein 1)
- ULBP1 (UL16 binding protein 1)
- PRR11 (proline rich 11)
- PLCD1 (phospholipase C delta 1)
- SESN2 (sestrin 2)
- TACSTD2 (tumor associated calcium signal transducer 2)
- NIBAN1 (niban apoptosis regulator 1)
- CDC20 (cell division cycle 20)
- CDCA8 (cell division cycle associated 8)
- MTHFD2L (methylenetetrahydrofolate dehydrogenase (NADP+ dependent) 2 like)
- CCND3 (cyclin D3)
- PRC1 (protein regulator of cytokinesis 1)
- ARHGAP19 (Rho GTPase activating protein 19)
- UBE2S (ubiquitin conjugating enzyme E2 S)
- TPX2 (TPX2 microtubule nucleation factor)
- TK1 (thymidine kinase 1)
- FDXR (ferredoxin reductase)
- CDCA5 (cell division cycle associated 5)
- ZNF608 (zinc finger protein 608)
- PCK2 (phosphoenolpyruvate carboxykinase 2, mitochondrial)
- BAIAP3 (BAI1 associated protein 3)
- FAM120C (family with sequence similarity 120 member C)
- IFRD1 (interferon related developmental regulator 1)
- C1QTNF3 (C1q and TNF related 3)
- BIRC5 (baculoviral IAP repeat containing 5)
- SASS6 (SAS-6 centriolar assembly protein)
- FKBP7 (FKBP prolyl isomerase 7)
- OASL (2'-5'-oligoadenylate synthetase like)
- ISYNA1 (inositol-3-phosphate synthase 1)
- TERF1 (telomeric repeat binding factor 1)
- UTP14C (UTP14C small subunit processome component)
- NRBP2 (nuclear receptor binding protein 2)
- ANLN (anillin, actin binding protein)
- WTAP (WT1 associated protein)
- MIS18BP1 (MIS18 binding protein 1)
- MIB2 (MIB E3 ubiquitin protein ligase 2)
- SLFN5 (schlafen family member 5)
- EWSR1 (EWS RNA binding protein 1)
- CHKB (choline kinase beta)
- TRIM68 (tripartite motif containing 68)
- HMOX1 (heme oxygenase 1)
- KPNA2 (karyopherin subunit alpha 2)
- PLK1 (polo like kinase 1)
- ABTB1 (ankyrin repeat and BTB domain containing 1)
- NKAPD1 (NKAP domain containing 1)
- ZNF445 (zinc finger protein 445)
- CREBZF (CREB/ATF bZIP transcription factor)
- CDCA2 (cell division cycle associated 2)
- FBXL8 (F-box and leucine rich repeat protein 8)
- F2 (coagulation factor II, thrombin)

Low expression (100):
- CELSR3 (cadherin EGF LAG seven-pass G-type receptor 3)
- ALPK3 (alpha kinase 3)
- ZBED2 (zinc finger BED-type containing 2)
- F3 (coagulation factor III, tissue factor)
- ADGRF1 (adhesion G protein-coupled receptor F1)
- BUD23 (BUD23 rRNA methyltransferase and ribosome maturation factor)
- USPL1 (ubiquitin specific peptidase like 1)
- HIF1A (hypoxia inducible factor 1 subunit alpha)
- DNMBP (dynamin binding protein)
- FBXO5 (F-box protein 5)
- CHST7 (carbohydrate sulfotransferase 7)
- FGFBP1 (fibroblast growth factor binding protein 1)
- HAS3 (hyaluronan synthase 3)
- BAIAP2 (BAR/IMD domain containing adaptor protein 2)
- AKAP12 (A-kinase anchoring protein 12)
- NES (nestin)
- SYTL3 (synaptotagmin like 3)
- REEP3 (receptor accessory protein 3)
- PCSK9 (proprotein convertase subtilisin/kexin type 9)
- PRELID1 (PRELI domain containing 1)
- STARD4 (StAR related lipid transfer domain containing 4)
- PPARG (peroxisome proliferator activated receptor gamma)
- F2R (coagulation factor II thrombin receptor)
- ZBTB4 (zinc finger and BTB domain containing 4)
- CRIM1 (cysteine rich transmembrane BMP regulator 1)
- ZMYND19 (zinc finger MYND-type containing 19)
- HES1 (hes family bHLH transcription factor 1)
- ESCO2 (establishment of sister chromatid cohesion N-acetyltransferase 2)
- ENTPD7 (ectonucleoside triphosphate diphosphohydrolase 7)
- SH3RF2 (SH3 domain containing ring finger 2)
- RHOBTB3 (Rho related BTB domain containing 3)
- FADS1 (fatty acid desaturase 1)
- SCAND1 (SCAN domain containing 1)
- MLPH (melanophilin)
- MIDN (midnolin)
- EREG (epiregulin)
- UBL3 (ubiquitin like 3)
- GLCCI1 (glucocorticoid induced 1)
- PRELID3B (PRELI domain containing 3B)
- HOXB9 (homeobox B9)
- FAM117A (family with sequence similarity 117 member A)
- WSB2 (WD repeat and SOCS box containing 2)
- ZCCHC2 (zinc finger CCHC-type containing 2)
- IVNS1ABP (influenza virus NS1A binding protein)
- CRPPA (CDP-L-ribitol pyrophosphorylase A)
- PAM (peptidylglycine alpha-amidating monooxygenase)
- SAPCD2 (suppressor APC domain containing 2)
- TMEM143 (transmembrane protein 143)
- PHLDB2 (pleckstrin homology like domain family B member 2)
- ZUP1 (zinc finger containing ubiquitin peptidase 1)
- CELSR1 (cadherin EGF LAG seven-pass G-type receptor 1)
- SMAD3 (SMAD family member 3)
- PEG10 (paternally expressed 10)
- TRPC4AP (transient receptor potential cation channel subfamily C member 4 associated protein)
- STMN3 (stathmin 3)
- CPA4 (carboxypeptidase A4)
- SOX4 (SRY-box transcription factor 4)
- RALGAPA1 (Ral GTPase activating protein catalytic subunit alpha 1)
- DENND3 (DENN domain containing 3)
- NR1D1 (nuclear receptor subfamily 1 group D member 1)
- ANGEL1 (angel homolog 1)
- AKIRIN2 (akirin 2)
- HOXA10 (homeobox A10)
- WEE1 (WEE1 G2 checkpoint kinase)
- PDP2 (pyruvate dehydrogenase phosphatase catalytic subunit 2)
- WNT16 (Wnt family member 16)
- HMGCS1 (3-hydroxy-3-methylglutaryl-CoA synthase 1)
- AHNAK2 (AHNAK nucleoprotein 2)
- FAM193B (family with sequence similarity 193 member B)
- MYH15 (myosin heavy chain 15)
- TPGS2 (tubulin polyglutamylase complex subunit 2)
- ARL4C (ARF like GTPase 4C)
- EXO1 (exonuclease 1)
- NR2F2 (nuclear receptor subfamily 2 group F member 2)
- RAB11FIP4 (RAB11 family interacting protein 4)
- ANKRD52 (ankyrin repeat domain 52)
- PTPN21 (protein tyrosine phosphatase non-receptor type 21)
- PDE4B (phosphodiesterase 4B)
- TPM2 (tropomyosin 2)
- LRP5 (LDL receptor related protein 5)
- ZSWIM8 (zinc finger SWIM-type containing 8)
- CSTPP1 (centriolar satellite-associated tubulin polyglutamylase complex regulator 1)
- SEMA6B (semaphorin 6B)
- FANCA (FA complementation group A)
- FSD1L (fibronectin type III and SPRY domain containing 1 like)
- SORL1 (sortilin related receptor 1)
- SECISBP2 (SECIS binding protein 2)
- DNAJB5 (DnaJ heat shock protein family (Hsp40) member B5)
- HPS1 (HPS1 biogenesis of lysosomal organelles complex 3 subunit 1)
- ALDH3B1 (aldehyde dehydrogenase 3 family member B1)
- OBSL1 (obscurin like cytoskeletal adaptor 1)
- EVA1C (eva-1 homolog C)
- ARL4D (ARF like GTPase 4D)
- ZNF827 (zinc finger protein 827)
- ALKBH5 (alkB homolog 5, RNA demethylase)
- PSEN2 (presenilin 2)
- PIK3C2B (phosphatidylinositol-4-phosphate 3-kinase catalytic subunit type 2 beta)
- NR2F1 (nuclear receptor subfamily 2 group F member 1)
- DCBLD2 (discoidin, CUB and LCCL domain containing 2)
- HMGCR (3-hydroxy-3-methylglutaryl-CoA reductase)

Link: https://pubchem.ncbi.nlm.nih.gov/compound/135400873
